Gene set: Ddb1 KD mouse GSE39771 sample 1759
Species: Mus musculus
Database: Enrichr library Gene Perturbations from GEO
Study: GSE39771
Set type: genes differentially expressed after knockdown, knockout, mutation or overexpression of the named gene
Resource: http://www.ncbi.nlm.nih.gov/geo/

Up-regulated or higher (267):
Abhd4, Abracl, Actg1, Adh5, ADSS, AF067061, Ahcy, Akr1a1, Akr1b1, Alyreffm10, Amd1, Amotl2, Ampd2, Anxa3, Apela, Apoe, Arl6ip5, Atp5pb, BC094435, Bex1, Blmh, Btg1, Btg2, Ca2, Cald1,
Canx, Capza1, Cbfb, Cbr3, Ccn2, Ccng1, Cct2, Cct4, Cct8, Cd81, Cdc42, Cdc42bpg, Cdh1, Cdkn1a, Cdkn1c, Chordc1, Ckap2, Cks1b, Cnih1, Cox7a2, Crip2, Csrp1, Ctbp2, Ctnna1, Ctsd,
Ctsl, Cul4b, Dbi, Dcaf4, Dcxr, Ddit4, Ddx39a, Ddx5, Degs1, Dek, Dgka, Dhx15, Dhx16, Dnaja1, Dnajb1, Dnajc9, Dppa2, Dstn, Dusp1, Dusp6, Dut, Dynll1, Eef1a1, Eef1b2, Eef2,
Ei24, Eif1, Eif1ad6, Eif1ad8, Eif3f, Eif4h, Emb, Enc1, F2r, Fat1, Fen1, Fgfbp1, Fth1, Fus, Gdi2, Get3, Gja1, Glud1, Gm10268, Gm10335, GM11237, Gm13363, Gm16409, Gm19579, Gm3150,
GM3601, Gm6402, Gm6788, Gm8203, Gpx1, Grn, Gsto1, H19, H2az1, Hat1, Hes6, Hmgb2, Hpcal1, Hsd17b12, Hspa1b, Hspa4, Hspa5, Hspa8, Hspb1, Id1, Igfbp2, Irf1, Isyna1, Itm2a, Kars1,
Kcnk1, Krt18, Krt19, Krt8, Laptm4a, Lefty1, LOC100503055, LOC100503721, LOC100504949, LOC630855, Lpar6, Man2b1, Mcl1, Mcm3ap, Mcts1, Mdm2, Mest, Mreg, Msantd5f10, Mthfd1, Myl12a, Naf1, Ncoa4-ps, Ndufa13, Neurod1,
Nodal, Npm1, Oaz1, Odc1, Paip2, Pdia3, Pdpn, Perp, Phlda3, Pierce1, Pip4p2, Pkm, Plin2, Plk2, Pnp, Pnp2, Polr2b, Pou3f1, Prdx1, Prmt5, Prpf19, Prpsap1, Psma2, Psmc4, Psme2,
Pttg1, Ran, Rbbp4, Rbms1, Rpl10a, Rpl14, Rpl14-ps1, Rpl15, Rpl17-ps9, Rpl18a, Rpl23, Rpl23a, Rpl27, Rpl34, Rpl35, Rpl37a, Rpl39, Rpl5, Rpl7, Rpl7a, Rpl9, Rplp0, Rps11, Rps12, Rps13,
Rps15a, Rps16-ps2, Rps17, Rps19, Rps20, Rps21, Rps27a, Rps27l, Rps27rt, Rps28, Rps29, Rps5, Rrm2, Rtraf, S100a10, S100a11, S100a6, Sap18b, Sdc4, Sec23b, Selenop, Serpine2, Sfn, Sgk1, Skil,
Skp1, Slc27a2, Slc2a1, Slc38a2, Slc7a7, Snrpb, Sp3, Srsf2, Srsf3, Stip1, Stx3, Tagln, Tax1bp3, Tbrg1, Tceal8, Tceal9, Tcfl5, Tex19.1, Tjp1, Tmsb4x, Tnks2, Tpm1, Trp53inp1, Tsc22d1, Txn1,
Txnip, Ubb-ps, Ubc, Uba52, Uqcc6, Usp17la, Utp20, Vbp1, Vcp, Vkorc1, Wdr77, Ybx3, Ythdf2, Ywhaq, Zic3, Zmat3, Zscan4a

Down-regulated or lower (333):
Aard Acadm Aimp1 Ak2 Akap12 Aldoa Anp32a Anp32b Apex1 Aprt Arglu1 Asf1a Atf4 Atp5f1d Atp5mc3 Atp5me Atp5mf Atp5mj Aurkaip1 Banf1 Basp1 BC023969 Bex3 Birc5 Bms1
C1qbp Cacybp Calcoco2 Calm2 Calr Ccnb2 Ccnl1 Cct3 Cd9 Cdk1 Celf1 Cfdp1 Cfl1 Chchd1 Chchd2 Cisd1 Ckb Cmas Cotl1 Cox4i1 Cox6b1 Crip1 Cripto Csrp2 Cyb5r1
Cyc1 Dctn2 Dctpp1 Ddb1 Ddx39b Denr Dnajc7 Dppa3 Dpy30 Dtymk Dynll2 Egr1 Eid2 Eif2s2 Eif3b Eif3d Eif3g Eif3k Eif4a1 Eif4ebp1 Eif5a Emc2 Emc8 Emg1 Enah
Eno1b Eprn Eras Erdr1x Ero1a Etfb Exosc5 Exosc7 Fam25a Fau Fbl Fblim1 Fbxo15 Fbxo5 Fxyd6 Fzd5 G3bp2 Galk1 Gas5 Gcsh Gfpt2 Gid8 Gjb3 Gm10221 Gm13430
Gm16374 GM19558 Gm2710 Gm5805 Gm5879 Gm8225 Gnl3 Gpx4 Gsta4 H2ac23 H2ax H2bc22 H3f5 Hck Hint1 Hirip3 Hk2 Hmces Hmga1b Hmgb1 Hnrnpa0 Hnrnpc Iars1 Idh3g Ifitm2
Igf2bp2 Jarid2 Kank2 Kdm3a Khdc3 Klf2 Klf4 Kpna2 L1td1 Lap3 Ldha Lgals3 Lrrc34 Lsm3 Lsm4 Ltv1 Ly6a Macroh2a1 Manba Mettl5 Mki67 Morf4l1 Morf4l1-ps1 Mrpl12 Mrpl15
Mrpl18 Mrpl22 Mrpl39 Mrpl45 Mrps18b Mrps35 Mrto4 Mt1 Mt2 Mtf2 Mtx1 Mybl2 Myl6 Mymx Myrf Nanog Nars1 Ndufa2 Ndufa8 Ndufb4c Ndufs1 Ndufs2 Nedd4 Npm3-ps1 Nr0b1
Nsfl1c Nup62 Oaz1-ps Pbk Pdap1 Pdcd5 Pdha1 Pfn1 Pgls Phb2 Phc1 Phgdh Phlda2 Pin1 Pno1 Polr1c Polr2i Polr2l Pou5f1 Ppa1 Ppia Ppib Ppp1ca Ppp4c Psat1
Psma4 Psmb5 Psmb7 Psmc3 Psmd8 Psmg1 Ptges3 Lars1 Pycr2 Qdpr Rab4a Rabggtb Ranbp1 Rbm3 Rbmxl2 Rcc2 Rest Rhox5 Rhox6 Rhox9 Rmnd5b Rnf7 Rpl12 Rpl13 Rpl13a
Rpl22 Rpl28 Rpl3 Rpl31-ps12 Rpl35a Rpl36 Rpl36al Rpl38 Rpl41 Rpp25 Rpp25l Rps10 Rps14 Rps15 Rps18-ps6 Rps4l Rps9 Rrp15 Rrp9 Ruvbl1 Sall4 Samm50 Sap30 Sars1 Sdhb
Tdh Sec61g Selenoh Senp3 Septin9 Serf2 Set Sfmbt2 Sfxn1 Spp1 Slc25a39 Slc25a4 Slc2a3 Slc7a3 Smdt1 Sms Snhg12 Snhg3 Snord47 Snrpa1 Snrpe Snrpg Snx17 Snx3 Sod2
Spc24 Spint2 Srrt Srsf5 Srsf9 Ssr2 Stmn1 Stmn2 Stub1 Sugt1 Sumo3 Supt5 Swi5 Taf9 Tars1 Tbcb Tcf7l1 Tcl1 Tdp2 Tet1 Timm13 Timm23 Tipin Tkt Tmsb10
Tns3 Tomm40 Tomm5 Tpi1 Trappc2l Trh Trim28 Trir Tsen34 Tuba1b Tubb2a-ps2 Tubb2b Tubb5 Twf2 U2af1 Ubald2 Ube2c Ubr5 Ufc1 Upp1 Uqcr11 Uqcrh Usp10 Usp7 Vdac3
Wdr5 Wdr74 Wdr82 Wtap Ywhah Zfp42 Zfp428 Zscan10
